Organism: Homo sapiens
Source: Enrichr library Gene Perturbations from GEO
Set type: genes differentially expressed after knockdown, knockout, mutation or overexpression of the named gene
Resource: http://www.ncbi.nlm.nih.gov/geo/

Up-regulated or higher (411):
A2M, ABRAXAS1, ACTBL2, ADGRG1, ALKBH8, ANAPC1P1, ANKRD20A12P, ANKRD20A8P, ANKRD49, ANOS1, ANXA8, AP3M2, APOC1, APOL1, ARGLU1, ARHGAP36, ARL15, ARL6IP5, ARPC4, ARRDC3, ARSJ, ASCC1, ASCC3, ATPSCKMT, BAZ2B,
BLOC1S2, BMP5, BORCS7, BPIFB4, BST2, BTF3L4, BTG2, C12orf57, C19orf48P, C5orf15, C5orf63, C9orf85, CAPG, CARD16, CCDC12, CCDC15, CCDC43, CCL20, CCNE2, CCNT1, CD2BP2, CD59, CD70, CD82, CDC26,
CDKAL1, CDKN1A, CENPQ, CHCHD1, CHMP5, CHRNA9, CHURC1, CIRBP, CLK1, CMTM6, CNIH3, CNTNAP3B, COA1, COA5, COL4A1, COL6A3, COMMD6, COPS2, COX16, COX5B, COX6A1, COX6B1, COX6C, CPE, CRSP8P,
CT83, CXCL14, CYP24A1, DBI, DBT, DDIT4, DHCR24, DIABLO, DLEU2, DNAJB4, DPY19L4, DTX3L, DYNLT3, EDA2R, EDEM3, EEF1E1, EFL1P1, EIF6, EMP1, ENPP1, EPM2AIP1, ERGIC2, FAM32A, FANCL, FAP,
FAS, FBXW7, FDFT1, FUNDC2, GAGE12C, GAGE12F, GALNT7, GASK1B, GATD3, GDAP1, GDF15, GEMIN2, GFPT2, GGCT, GHITM, GLRX, GMFG, GOSR1, GPCPD1, GPR87, GTF2F2, GTF2H5, H2AC12, H2AC18, H2BC12L,
H2BC5, HAPLN1, HEMK2, HERC3, HIBCH, HIGD2A, HMGCL, HNRNPH2, HSD17B3, HSP90AA6P, HSPB1, HTR2A, ID1, IDI1, IFI16, IGBP1P1, IGFBP5, IL1R1, IL1RAP, IL7R, INHBA, INKA2, ISY1, ITGA2, ITGAV,
ITGB3, KDELR3, KIF21A, KLHL4, KRT17, KRT34, KRT75, L1CAM, LAMC2, LAMTOR3, LETM2, LINC00537, LOC285847, LOC79160, LRMDA, LSM3, LTBP2, M6PR, MAP3K7CL, MDH1, MDM2, MED31, MED4, MED7, MFAP3,
MFSD8, MGST2, MGST3, MICU2, MIF, MMP13, MNS1, MOB4, MRFAP1, MRPL13, MRPL27, MRPL33, MRPL49, MRPL50, MRPL53, MRPS23, MRPS28, MSMO1, MT1G, MTBP, MTFP1, MTX2, MYO3A, NAT9, NDUFA1,
NDUFA2, NDUFA5, NECTIN4, NIP7, NIPSNAP3A, NIT2, NMI, NRN1, NUDT5, NUDT9, NUPR1, ODAPH, OLFML3, ORMDL2, P4HA1, P4HA2, PAGE2, PAGE2B, PARP9, PBDC1, PCDHB11, PCDHB2, PCID2, PDCD4, PDSS2,
PFDN5, PGAP1, PHAX, PI3, PIGK, PLAT, PLEK2, PLEKHB2, PMAIP1, PMEPA1, POLR1H, POLR2K, PPFIBP1, PPIC, PPM1D, PPWD1, PSMA2, PSMB1, PSMB5, PSME1, PSME2, RAB18, RAB1C, RAB2B, RALB,
RBIS, RCHY1, RECQL, RNFT1, RNU1-28P, RNU5A-1, RNU5B-1, RNU5E-1, ROMO1, RPL23AP53, RPL24, RPL34, RPPH1, RPS27L, RRM2B, RSRP1, RWDD2B, RWDD3, S100A2, S100A4, SAA2, SAXO6, SCARNA10, SCARNA5, SCARNA9,
SDF2, SDHC, SDHD, SDSL, SEMA3A, SEPSECS, SERINC1, SERPINB5, SERPINB8, SERPINE1, SESN1, SF3B6, SFR1, SLC35D1, SLPI, SNAI2, SNORA20, SNORA22, SNORA23, SNORA27, SNORA33, SNORA4, SNORA41, SNORA49, SNORA50A,
SNORA65, SNORA67, SNORA75, SNORA8, SNORD116-1, SNORD116-15, SNORD116-20, SNORD116-22, SNORD116-24, SNORD116-8, SNORD116-9, SNORD12C, SNORD14C, SNORD14E, SNORD1C, SNORD22, SNORD25, SNORD26, SNORD27, SNORD28, SNORD29, SNORD30, SNORD32A, SNORD33, SNORD38B,
SNORD41, SNORD45A, SNORD45B, SNORD45C, SNORD47, SNORD49A, SNORD5, SNORD50B, SNORD51, SNORD54, SNORD55, SNORD57, SNORD6, SNORD60, SNORD64, SNORD68, SNORD73A, SNORD77, SPOCK1, SPOP, SRPRB, STAG3L4, STARD4, STEAP1, STX17,
SYTL5, TAS2R31, TAX1BP3, TCEAL8, TEX9, TFRC, TGFBI, TGM2, THAP6, TIA1, TIGAR, TIMM8A, TIMM8B, TIMMDC1, TMA16, TMEM126A, TMEM126B, TMEM167A, TMEM176A, TMEM208, TMEM87B, TMSB15A, TNFRSF10B, TNFRSF9, TNNC1,
TP53INP1, TRAPPC2L, TRAPPC6B, TRIM23, TRIM5, TRIML2, TRMT10A, TRMT13, TRNT1, TRPA1, TSR2, UFL1, UFM1, UNC13A, UQCRH, URM1, USP17L6P, VAMP8, VPS25, VWA5A, WDR5B, YWHAE, ZC2HC1A, ZFP62, ZFP69B,
ZNF252P, ZNF320, ZNF345, ZNF484, ZNF487, ZNF702P, ZNF830, ZNF841, ZNF860, ZNG1E, ZNG1F

Down-regulated or lower (189):
ACTC1, ACTG2, ACTN4, ADA, ADAMTS1, ADGRE5, ADRA1B, AFAP1L1, ANLN, ANO2, ANXA11, AOX1, ASPM, AURKA, BEX1, BIRC5, BNIP3, BUB1, CACNB3, CASTOR2, CCDC85C, CCNA2, CCNB1, CCNB2, CD68,
CDC20, CDC23, CDC25B, CDC25C, CDH13, CDR1, CENPA, CHI3L1, CHKA, CHN1, CHRNB1, CIT, COIL, CRIM1, CRIPAK, CRY1, CST1, CYRIA, CYTH3, DAB2, DDX20, DENND3, DEPDC1B, DLGAP5, DSTNP2,
DTX2, ECT2, EEIG2, ENTREP3, EPB41L3, FGF1, FLII, FLJ30064, FOXM1, FOXO3B, GAB2, GAS2L3, GNAO1, GNAZ, GPR176, GPR75, GSE1, GSK3A, GSR, GTSE1, GUSBP1, GUSBP15, GUSBP9, HIPK2, HOXA2,
INCENP, INPP5J, INS-IGF2, INSL4, KCMF1, KCND3, KIAA0586, KIF14, KIF18A, KIRREL3, KLF16, KRTAP10-4, KRTAP10-9, KRTAP5-3, LIMK2, LINC00328, LINC01128, LINC01356, LOC100129395, LOC100506990, LOC388022, LOC400590, LOC441233, LOC84214, LPP,
MALAT1, MAMDC2, MAP2K3, MAP4K2, MAPKAPK2, MATN2, MCAM, MED15, MGAM, MIDEAS, MIR140, MMP3, MTARC1, NEK2, NFKBIA, NLRP5, NR4A1, NR4A2, NR4A3, NUCKS1, NUP98, OPHN1, OR4D9, OR7E19P, PBX3,
PER2, PFN1P2, PGM5, PIEZO1, PIF1, PKMYT1, PKN1, PKN3, PKP2, PLAGL2, PLD5, PLEKHM2, PLK1, PREX1, PSRC1, PTPRN, RAPGEFL1, RBM24, REPS1, RNF26, ROR1, RPL13P5, RRM2, RTL3, SAMD4A,
SAP130, SELENON, SH3RF3, SHISA3, SLC20A2, SLC4A8, SMA4, SPP1, SPPL3, SRGN, SUN2, TESK1, TMC5, TMEM171, TMEM184B, TNFAIP3, TOB2, TPST2, TPT1-AS1, TPX2, TSC22D2, TTK, TUBB2A, TUBB4A, UBE2S,
UBE4B, UCP2, VLDLR-AS1, WDR62, YWHAH, ZDHHC18, ZFP30, ZFP82, ZNF358, ZNF384, ZNF404, ZNF542P, ZNF592, ZXDA

Gene set: RB1 KD human GSE50532 sample 651
Study: GSE50532
